CREB1 KD MOUSE GSE17478 CREEDSID GENE 2158 DOWN
Mus musculus (genes given as human orthologs), ChEA3 benchmark signatures

Content: genes that go down after a single transcription factor is knocked out, knocked down or overexpressed (GEO study)

Genes (184):
SULT1A1 DRC8 ASB11 SMCO1 LRRC4B SELENBP1 APBB1 CRHR2 HJV SUCLG2 ZFYVE21 IRS1 TRABD2B MLYCD OGDH TCEA3 HOPX DHRS7C GPAT3 HNMT FXN RPL3L FBXO31 RHOBTB3 TMTC1
PLXNB1 GDPD3 MYOCD CEP128 PPARA LRTM1 ASB14 ACAA2 GYS1 FOS DECR1 KCNV2 MCEE S100A9 KCNH2 MYLIP PHKG1 KCNQ1 MMP3 SPATA33 XIST ACOT1 KCNJ3 AMD1 DUSP1
GBP6 BAIAP2L1 PCP4L1 DBT EMILIN2 LINGO3 PPARGC1A PPP1R3D SLC36A2 SCN4B PLBD1 MAGIX ARHGAP20 PIM3 PAH PLA2G12A RXRG MPPED2 PPIP5K2 SLC10A6 MAOB PLEKHF1 KLHDC1 MSRB2 CTNNAL1
NAMPT IL15 NPC1 MYLK4 ALDH5A1 G0S2 TCF23 KCND2 H19 TRMT5 FITM2 RGS2 PRODH SCGB3A1 SBK1 MIF4GD BEX1 TCP11L2 TCAIM SCGB1A1 BCKDHB SYDE2 SLC41A3 AS3MT DGAT2
GSTK1 EPHA4 HERPUD1 PFKFB1 ADHFE1 RETSAT PLEKHH1 NR1D2 PKDREJ PPIL1 CFD LGALS4 EGFLAM CXCL1 BCAM TBC1D10C ECI1 ASB15 ULK1 DCAF12L1 APOLD1 SLC22A3 ECH1 FRMD5 CCN1
EHHADH ANO10 PLIN4 AMY1A IRX2 CCDC141 MCCC2 BCL2L11 CCL11 SLC16A7 CYP1A1 RHD ADH1A HHATL TIMP4 PLA2G5 DNAJC28 EPHB1 CISH DUSP18 TMEM47 IFT81 NADK2 PTPRJ PXMP2
HLF RYR2 ABCC8 TARS3 ZBTB16 RBM38 AGTR1 CENPF STBD1 PPM1K FAH ZFP36 KYAT3 PIK3R1 CPEB3 ME3 AQP4 GPT2 TBC1D4 PREPL YIPF7 KLF15 GCDH TMOD4 DRC9
RTN2 STARD10 CORIN UNC45B EFNB3 DSG2 GPR22 FNDC5 ABCC9
